# OB-78-PA58_1uM

Organism: Homo sapiens
Source: Harmonizome dataset NIBR DRUG-seq U2OS MoA Box Gene Expression Profiles
Set type: drug perturbation
Association: gene-drug perturbation associations by differential expression of gene following drug perturbation
Measurement: gene expression by RNA-seq

Dose=1uM, Teglarinad, Glycerol-3-Phosphate Dehydrogenase (NAD+) Inhibitors;Nicotinamide Phosphoribosyltransferase (NMPRTase) Inhibitors;Signal Transduction Modulators;Inhibitory kappaB Kinase (IKK) Inhibitors targeting GPD1, NAMPT, CHUK (Novartis, 9961435)

Increased expression (187):
MRPL52, RPL35, AIMP2, MT2A, SCNN1A, MYL2, MT1E, RPS15, RPS18, MRPL58, POLR2L, GSTP1, EIF3K, ELOB, ECI1, TMBIM6, RNF181, CCNI, RPL37, ZNF593, UQCC2, BEX2, RPL36, RPL11, ZNRD2,
NDUFB9, TARDBP, NNMT, RPL19, HSPB1, COX5B, NFKBIA, PSMB3, RPL18, PSME2, RSL24D1, RUVBL2, RPL8, TUBA3C, RPL30, SERPINE1, SNRPC, NME1, FES, IMPDH2, DCXR, SAA2, SNRPD2, MRPL36, UXT,
UQCRFS1, RPS26, NDUFB4, MRPL40, DCTPP1, NDUFB11, ECHS1, NOL7, NDUFAB1, MYL6, PHACTR3, ANXA2, AUP1, NDUFS8, UQCR10, ATP5F1D, TPM2, SNU13, MRPL20, PSMA7, PFN1, FBL, MRPL17, PER1, HIRIP3,
ATP5MC1, RPP21, RRP7A, MYL12B, RPS28, RPS4X, CDKN3, EIF3I, IMP4, ATP5ME, CDC20, NT5C, RPL4, LSM7, DHRS2, NDUFS7, PHPT1, PPME1, RPS10, LBHD1, BLVRB, DDTL, SPCS1, PSMA2, PSMC3,
FAU, PEX39, EDF1, CCT5, TIMM50, TRAPPC2L, NOL12, C19orf53, CAV1, NDUFS3, NHP2, RPL17-C18orf32, SCAND1, RPL15, RPL7A, RPS16, NDUFA13, ATP5IF1, C19orf33, MRPL12, SNAPC1, TMEM205, GTF2A2, RUVBL1, ALG3,
UBC, ATP5MF, MRPS21, RRP9, AK2, TXNDC17, CORO7-PAM16, EIF6, NDUFAF2, PFDN5, EIF3L, EXOSC8, GADD45GIP1, IDH3B, PTRH2, ATP5F1A, YDJC, ATF4, VSTM1, CCT6A, RPL27, DYNLL1, PAM16, POLR2I, GRHPR,
NME1-NME2, RPL7, GFER, MRPL13, LGALS1, ALPP, SF3B2, UBA52, HINT2, MRPL41, NDUFA11, CEBPB, NOP56, TMA7, PFDN2, PPIH, RPL26, EXOSC1, PHF5A, NME2, TMSB10, NACA, COA3, AURKAIP1, RPL29,
NDUFA6, RPL10L, SAP30BP, LEPROTL1, BUD23, RAB11A, MRPS15, PSMD4, ETFB, RSL1D1, RPS17, CD63

Decreased expression (116):
- IER3 (immediate early response 3)
- TMSB4X (thymosin beta 4 X-linked)
- HAPLN1 (hyaluronan and proteoglycan link protein 1)
- METRNL (meteorin like, glial cell differentiation regulator)
- KRT17 (keratin 17)
- ERG28 (ergosterol biosynthesis 28 homolog)
- PDLIM1 (PDZ and LIM domain 1)
- PMEPA1 (prostate transmembrane protein, androgen induced 1)
- IGFBP5 (insulin like growth factor binding protein 5)
- CPA4 (carboxypeptidase A4)
- SCD (stearoyl-CoA desaturase)
- TGFBI (transforming growth factor beta induced)
- ARL4C (ARF like GTPase 4C)
- SMIM29 (small integral membrane protein 29)
- CNN3 (calponin 3)
- KRTAP2-3 (keratin associated protein 2-3)
- PDXK (pyridoxal kinase)
- TPM1 (tropomyosin 1)
- GLS2 (glutaminase 2)
- SDF2L1 (stromal cell derived factor 2 like 1)
- CXCL14 (C-X-C motif chemokine ligand 14)
- FDFT1 (farnesyl-diphosphate farnesyltransferase 1)
- ACTG1 (actin gamma 1)
- PHLDA1 (pleckstrin homology like domain family A member 1)
- AMIGO2 (adhesion molecule with Ig like domain 2)
- GSN (gelsolin)
- MAGED1 (MAGE family member D1)
- FXYD6-FXYD2 (FXYD6-FXYD2 readthrough)
- HSPA5 (heat shock protein family A (Hsp70) member 5)
- FHL2 (four and a half LIM domains 2)
- NREP (neuronal regeneration related protein)
- SERPINH1 (serpin family H member 1)
- TMED9 (transmembrane p24 trafficking protein 9)
- MFAP2 (microfibril associated protein 2)
- TIMP3 (TIMP metallopeptidase inhibitor 3)
- CALB2 (calbindin 2)
- CCL26 (C-C motif chemokine ligand 26)
- LARP6 (La ribonucleoprotein 6, translational regulator)
- PER3 (period circadian regulator 3)
- CRELD1 (CRELD disulfide isomerase 1)
- CHAC1 (ChaC glutathione specific gamma-glutamylcyclotransferase 1)
- ARHGEF40 (Rho guanine nucleotide exchange factor 40)
- HDAC5 (histone deacetylase 5)
- MAB21L4 (mab-21 like 4)
- WNT5B (Wnt family member 5B)
- DHCR7 (7-dehydrocholesterol reductase)
- LOC112694756 (uncharaterized LOC112694756)
- SCX (scleraxis bHLH transcription factor)
- WNT11 (Wnt family member 11)
- FAM171A1 (family with sequence similarity 171 member A1)
- TMEM37 (transmembrane protein 37)
- ULK1 (unc-51 like autophagy activating kinase 1)
- MICA (MHC class I polypeptide-related sequence A)
- FOXD1 (forkhead box D1)
- PLOD1 (procollagen-lysine,2-oxoglutarate 5-dioxygenase 1)
- KRT15 (keratin 15)
- GLI3 (GLI family zinc finger 3)
- MMP2 (matrix metallopeptidase 2)
- VMP1 (vacuole membrane protein 1)
- PGK1 (phosphoglycerate kinase 1)
- GLRX (glutaredoxin)
- VGLL4 (vestigial like family member 4)
- ANXA6 (annexin A6)
- EIF4E2 (eukaryotic translation initiation factor 4E family member 2)
- IL18 (interleukin 18)
- PLPP4 (phospholipid phosphatase 4)
- RUNX1 (RUNX family transcription factor 1)
- CDK4 (cyclin dependent kinase 4)
- CMTM7 (CKLF like MARVEL transmembrane domain containing 7)
- P3H1 (prolyl 3-hydroxylase 1)
- JUND (JunD proto-oncogene, AP-1 transcription factor subunit)
- CEMIP2 (cell migration inducing hyaluronidase 2)
- ARPC1A (actin related protein 2/3 complex subunit 1A)
- DEPP1 (DEPP autophagy regulator 1)
- LRPAP1 (LDL receptor related protein associated protein 1)
- SMURF2 (SMAD specific E3 ubiquitin protein ligase 2)
- GID8 (GID complex subunit 8 homolog)
- RAB11FIP4 (RAB11 family interacting protein 4)
- DHCR24 (24-dehydrocholesterol reductase)
- IRF2BP2 (interferon regulatory factor 2 binding protein 2)
- MICAL2 (microtubule associated monooxygenase, calponin and LIM domain containing 2)
- KCNMA1 (potassium calcium-activated channel subfamily M alpha 1)
- MARCKSL1 (MARCKS like 1)
- LYPD1 (LY6/PLAUR domain containing 1)
- ZCCHC24 (zinc finger CCHC-type containing 24)
- MCM7 (minichromosome maintenance complex component 7)
- PSPH (phosphoserine phosphatase)
- RIMS3 (regulating synaptic membrane exocytosis 3)
- METTL9 (methyltransferase 9, His-X-His N1(pi)-histidine)
- CMTM3 (CKLF like MARVEL transmembrane domain containing 3)
- CALR (calreticulin)
- SMCO4 (single-pass membrane protein with coiled-coil domains 4)
- ACOT7 (acyl-CoA thioesterase 7)
- UBE2E3 (ubiquitin conjugating enzyme E2 E3)
- RTL8C (retrotransposon Gag like 8C)
- CD81 (CD81 molecule)
- HMGCS1 (3-hydroxy-3-methylglutaryl-CoA synthase 1)
- SOX9 (SRY-box transcription factor 9)
- TMSB15B (thymosin beta 15B)
- SPARC (secreted protein acidic and cysteine rich)
- F2R (coagulation factor II thrombin receptor)
- ATP6AP1 (ATPase H+ transporting accessory protein 1)
- RNF24 (ring finger protein 24)
- PLEKHG3 (pleckstrin homology and RhoGEF domain containing G3)
- RRM2 (ribonucleotide reductase regulatory subunit M2)
- HES6 (hes family bHLH transcription factor 6)
- CCN2 (cellular communication network factor 2)
- LDHA (lactate dehydrogenase A)
- LRRN1 (leucine rich repeat neuronal 1)
- KIF20B (kinesin family member 20B)
- NF2 (NF2, moesin-ezrin-radixin like (MERLIN) tumor suppressor)
- VOPP1 (VOPP1 WW domain binding protein)
- DKK3 (dickkopf Wnt signaling pathway inhibitor 3)
- E2F7 (E2F transcription factor 7)
- CXXC5 (CXXC finger protein 5)
- TRIB3 (tribbles pseudokinase 3)

Link: https://pubchem.ncbi.nlm.nih.gov/compound/9961435
